Organism: Homo sapiens
Source: Enrichr library LINCS L1000 Chem Pert
Set type: genes differentially expressed after treatment with a drug or compound
Resource: https://clue.io/

Up-regulated or higher (30):
- ABCA1 (ATP binding cassette subfamily A member 1)
- ANKRD12 (ankyrin repeat domain 12)
- ATF7IP (activating transcription factor 7 interacting protein)
- ATRAID (all-trans retinoic acid induced differentiation factor)
- BAG4 (BAG cochaperone 4)
- CCDC106 (coiled-coil domain containing 106)
- CD81 (CD81 molecule)
- CLN3 (CLN3 lysosomal/endosomal transmembrane protein, battenin)
- CTBP2 (C-terminal binding protein 2)
- DSP (desmoplakin)
- EI24 (EI24 autophagy associated transmembrane protein)
- ELK4 (ETS transcription factor ELK4)
- EP300 (EP300 lysine acetyltransferase)
- ERGIC3 (ERGIC and golgi 3)
- ERLIN1 (ER lipid raft associated 1)
- GLI2 (GLI family zinc finger 2)
- KCND3 (potassium voltage-gated channel subfamily D member 3)
- LOC100170939
- METTL4 (methyltransferase 4, N6-adenosine)
- POLD4 (DNA polymerase delta 4, accessory subunit)
- PROS1 (protein S)
- PTK2B (protein tyrosine kinase 2 beta)
- RAC2 (Rac family small GTPase 2)
- RPAP1 (RNA polymerase II associated protein 1)
- SH3BP5 (SH3 domain binding protein 5)
- SOX11 (SRY-box transcription factor 11)
- SYNGR3 (synaptogyrin 3)
- TAF1A (TATA-box binding protein associated factor, RNA polymerase I subunit A)
- TLE6 (TLE family member 6, subcortical maternal complex member)
- USP14 (ubiquitin specific peptidase 14)

Down-regulated or lower (49):
ABHD6, ACTB, ADD3, AHCYL2, AMD1, ANKRD2, ASGR2, ASPH, ATN1, ATP6V0A1, ATP6V0E1, BABAM2, BCAR3, CASP6, CDC16, CDK16, CES3, COA1, CTRL, DCAKD, DEGS1, DNAJA2, DPF2, DUSP3, FBXW4P1,
FXYD3, GABBR2, GABRA5, GAS7, GFI1B, GPR161, GPX1, IRF5, ITCH, KIF14, KRT10, LSR, MYL9, NET1, NOTCH1, OSBPL7, PRAF2, PRKCI, PSME2, STAT5B, TRIB3, UFM1, WIPF2, ZC2HC1C

Gene set: CPC013 MCF7 24H-np-009169-10.0
